NFE2L2 KO MOUSE GSE18344 CREEDSID GENE 1258 DOWN
Mus musculus (genes given as human orthologs), ChEA3 benchmark signatures

Content: genes that go down after a single transcription factor is knocked out, knocked down or overexpressed (GEO study)

Genes (406):
ABCA2, ABCD1, ABHD17A, ACADS, ACE, ACOX2, ACSF2, ACTN1, ADAMTSL4, ADAMTSL5, ADGRG1, ADGRL1, ADORA1, AGAP3, AGPAT2, ALAS2, ANPEP, ANXA11, AOC3, AOX1, AP2A1, ARHGAP10, ARHGAP33, ARHGDIA, ARHGEF1,
ARL8A, ATG9A, ATOH8, ATP1B2, ATP6V0A1, ATXN2L, BAG6, BAIAP2L1, BATF2, BBC3, BCAM, BCAT2, BCR, BLVRB, BPIFB1, CACNB3, CADM4, CALCOCO1, CAPN1, CAPN5, CARD10, CARM1, CC2D1A, CCDC92, CCL5,
CD300LG, CD79A, CD99, CDC42EP1, CDC42EP4, CDH5, CEBPA, CEBPB, CEP250, CHD3, CHPF, CIC, CIDEA, CIDEC, CITED2, CLIP2, CLN6, CNOT12, COL15A1, CORO2B, CORO6, COX4I2, CPOX, CPT1B, CRELD1,
CSF2RA, CSF2RBP1, CTDNEP1, CTDSP1, CTIF, CTXN1, CUEDC1, CWC22, DDX19A, DEDD2, DEF6, DENND1A, DGAT2, DMPK, DOT1L, DTX3, EFHD1, EHMT2, EIF4EBP2, ELF5, ELN, ENO2, EPHB4, EPN1, EXTL3,
FAM110A, FASTK, FBRS, FBXO31, FBXW5, FIZ1, FKBP8, FLOT2, FLT4, FMNL1, FMO5, FNDC5, FNTB, FOXJ1, FOXP4, FTO, FURIN, GCLC, GDPD2, GIT1, GJB2, GLI1, GNAI2, GP9, GPR137,
GPSM3, GPX2, GRB2, GRIN2C, GRK2, GSE1, GSTM1, GSTM2, GZMB, HLX, HMG20B, HOMER3, HOOK2, HPN, HS6ST1, HSF4, HSPB7, IGFBP2, IGFBP4, IGHG1, IGSF8, IL2RB, INAFM1, INO80B, IRF2,
IRF2BP1, IRF7, ISLR, ITGA2B, ITGA3, ITGA5, ITGB4, JAK3, JPH2, JUP, KCNK3, KCTD17, KHSRP, KIFC2, KLF15, KLF2, KLF4, KLHDC8B, KMT2B, KRT79, KRT80, LBH, LBP, LENG8, LFNG,
LGALS3BP, LGALS4, LIPA, LIPG, LMOD1, LRFN4, LRP10, LRP5, LTBP4, LTBR, MAN1B1, MAP3K11, MAP3K6, MAP7D1, MAPKAPK2, MAPRE3, MARCO, MARK2, MARK4, MAST3, MAZ, ME1, MED16, MEX3D, MICAL2,
MIDN, MIEF2, MINK1, MKNK2, MLXIPL, MOCS1, MPP2, MRTFA, MTCH1, MYO18A, NBL1, NCDN, NCLN, NCOR2, NECTIN2, NFE2L2, NFIC, NKX2-1, NOTCH3, NOVA2, NPTX1, NR1D1, NR4A1, NRGN, NT5DC2,
NTF4, NUMBL, NYNRIN, OGDH, ORM1, OSGIN1, OTOP1, P3H3, PACS1, PADI4, PAK4, PALM, PAQR4, PARVB, PARVG, PCDH1, PCED1B, PCK1, PDK2, PDK4, PENK, PER1, PER2, PGLYRP1, PHGDH,
PIANP, PIP5K1C, PITPNM2, PLEKHG5, PLEKHO2, PLIN4, PLK3, PLOD3, PLSCR3, PLTP, PMEPA1, POLR2A, PPBP, PPP1R18, PPP1R1B, PPP1R37, PPP2R5B, PPP6R1, PRKAG3, PRKAR2B, PRR12, PRSS22, PRSS8, PSMC3IP, PTMS,
PTPN23, PXK, PYGM, R3HDM2, RALGDS, RAP1GAP, RAPGEF1, RARA, RASAL3, RASGEF1B, RASIP1, RAVER1, RBCK1, RBP7, REEP6, RFNG, RGL3, RGMA, RHOB, RIN3, RING1, RNF216, RNU7-1, RPS6KA4, RUSC2,
SAMD4B, SAP30L, SBF1, SCAF1, SCLY, SCN1B, SCNN1A, SELENON, SEMA3F, SEPTIN1, SF3A2, SGSM3, SH2B3, SH2D3C, SHANK3, SHB, SIPA1, SIX5, SKI, SLC25A1, SLC25A23, SLC27A1, SLC35C1, SLC48A1, SLC6A4,
SLC7A5, SLC9A1, SMARCC2, SMOC1, SMTN, SNAI1, SNCA, SOD3, SORBS3, SOX13, SP2, SPEN, SPI1, SPOCK2, SPTA1, SRC, SSH3, STARD10, STEAP3, STON2, STS, SYDE1, SYTL1, SYVN1, TBC1D13,
TBC1D22B, TBX2, TBX21, TBXAS1, TEAD2, TENT5B, TESK1, THEM6, THY1, TICAM1, TINAGL1, TLE2, TLE5, TMCC2, TMEM151A, TMEM45B, TNN, TNS2, TNXB, TOMM6, TRARG1, TRIM32, TRIM47, TRIM5, TRIOBP,
TSC2, TST, TTYH3, TUBB1, TUBB4A, UBALD1, UBAP2, UBE2O, UBL7, UBQLN4, UCP1, UGT1A10, ULK1, UNK, USP2, VAMP2, VARS1, VASP, VAT1, VEGFB, VPS52, WBP2, WDTC1, XIRP1, ZBTB39,
ZBTB45, ZBTB7B, ZC3H3, ZFP57, ZFPM1, ZMIZ2
